Organism: Homo sapiens
Source: Harmonizome dataset LINCS L1000 CMAP Signatures of Differentially Expressed Genes for Small Molecules
Set type: small molecule perturbation
Association: gene-small molecule associations by differential expression of gene following small molecule perturbation
Measurement: gene expression by L1000 assay

Increased expression (45):
1060P11.3, ABCC5, ACKR3, AKAP12, ATF3, BEX4, BLCAP, CCDC92, CD47, CDKN1A, CTSZ, DACH1, DHRS2, DSP, E2F2, EGR2, FAM131A, FAS, FHL2, FOSB, FOSL2, GADD45A, GDF15, GLIPR1, H1-2,
H2BC12, H2BC12L, HSPA1A, ICAM3, INPP1, JUNB, MAFF, MINDY1, NR4A2, PGC, PMAIP1, RBP1, RIOK3, SERPINE1, SESN1, SIK1, SLPI, TNFRSF10B, TPST2, ZMAT3

Decreased expression (72):
- NDC80 (NDC80 kinetochore complex component)
- ADAMDEC1 (ADAM like decysin 1)
- FZD7 (frizzled class receptor 7)
- YKT6 (YKT6 vesicular SNARE protein)
- VRK1 (VRK serine/threonine kinase 1)
- VCAN (versican)
- ERBB3 (erb-b2 receptor tyrosine kinase 3)
- TCF7L2 (transcription factor 7 like 2)
- TNS3 (tensin 3)
- SPARC (secreted protein acidic and cysteine rich)
- AZGP1 (alpha-2-glycoprotein 1, zinc-binding)
- TPX2 (TPX2 microtubule nucleation factor)
- PLK1 (polo like kinase 1)
- LMNB2 (lamin B2)
- AURKB (aurora kinase B)
- CCNB2 (cyclin B2)
- SMC4 (structural maintenance of chromosomes 4)
- CEP55 (centrosomal protein 55)
- CDC20 (cell division cycle 20)
- SAP30 (Sin3A associated protein 30)
- JCHAIN (joining chain of multimeric IgA and IgM)
- S100A8 (S100 calcium binding protein A8)
- NUSAP1 (nucleolar and spindle associated protein 1)
- KIF14 (kinesin family member 14)
- RRM2 (ribonucleotide reductase regulatory subunit M2)
- PTGDS (prostaglandin D2 synthase)
- ASPM (assembly factor for spindle microtubules)
- CXCL9 (C-X-C motif chemokine ligand 9)
- CKS2 (CDC28 protein kinase regulatory subunit 2)
- JADE2 (jade family PHD finger 2)
- SRSF3 (serine and arginine rich splicing factor 3)
- TXNDC9 (thioredoxin domain containing 9)
- NR2F2 (nuclear receptor subfamily 2 group F member 2)
- IGF2BP3 (insulin like growth factor 2 mRNA binding protein 3)
- FABP7 (fatty acid binding protein 7)
- BUB1 (BUB1 mitotic checkpoint serine/threonine kinase)
- TUBB4B (tubulin beta 4B class IVb)
- CAV1 (caveolin 1)
- CDK1 (cyclin dependent kinase 1)
- CCNA2 (cyclin A2)
- SYNCRIP (synaptotagmin binding cytoplasmic RNA interacting protein)
- TUBB (tubulin beta class I)
- TOP2A (DNA topoisomerase II alpha)
- GTSE1 (G2 and S-phase expressed 1)
- SLC5A3 (solute carrier family 5 member 3)
- AURKA (aurora kinase A)
- CD302 (CD302 molecule)
- LSM5 (LSM5 homolog, U6 small nuclear RNA and mRNA degradation associated)
- KIF20A (kinesin family member 20A)
- DDIT4 (DNA damage inducible transcript 4)
- H2AZ2 (H2A.Z variant histone 2)
- NPY1R (neuropeptide Y receptor Y1)
- ENPP2 (ectonucleotide pyrophosphatase/phosphodiesterase 2)
- CENPE (centromere protein E)
- ELANE (elastase, neutrophil expressed)
- TTK (TTK protein kinase)
- LBR (lamin B receptor)
- DLGAP5 (DLG associated protein 5)
- TRMT5 (tRNA methyltransferase 5)
- TCF3 (transcription factor 3)
- SCGB1D2 (secretoglobin family 1D member 2)
- PRC1 (protein regulator of cytokinesis 1)
- CD200 (CD200 molecule)
- IGL (immunoglobulin lambda locus)
- TCFL5 (transcription factor like 5)
- PTTG1 (PTTG1 regulator of sister chromatid separation, securin)
- HMGB2 (high mobility group box 2)
- HMGB1 (high mobility group box 1)
- TACC3 (transforming acidic coiled-coil containing protein 3)
- CCL19 (C-C motif chemokine ligand 19)
- IGHM (immunoglobulin heavy constant mu)
- S100A12 (S100 calcium binding protein A12)

Gene set: BRD-K64800655_PHA-793887_A375_24_h_3.33_um
